# BRD-K92239253

Organism: Homo sapiens
Source: Harmonizome dataset LINCS L1000 CMAP Chemical Perturbation Consensus Signatures
Set type: small molecule perturbation
Association: gene-small molecule associations by differential expression of gene following small molecule perturbation
Measurement: gene expression by L1000 assay

Increased expression (258):
RAD54L2, ARHGEF38, TRANK1, CSNK2A2, ADRM1, BLMH, RAB15, RUSC2, DSCR4, GNAO1, EIF4ENIF1, STIMATE, FRY, NCOA3, HLA-DOB, PTPN7, SFXN1, BAZ1B, IFT88, GMEB1, KAT2A, KMT2B, ITIH4, ZBTB24, PRR11,
CRB1, OPHN1, BFAR, ERCC3, NPEPPS, KIF25, TFEB, DHRS9, RPS28, ABCA4, DHX35, AEBP1, TMEM143, ANGPTL4, SLC35D1, PARP6, PARP4, REC8, CEACAM4, ACSM5, KMT2A, LOX, EPHB4, NIPAL2, SNX27,
ILF3, NEK3, ATP2B2, TYW1, ZNF446, NCAPD2, ZNF629, NOTCH4, ZNF816, FAM153A, GGA3, KANK1, DPYS, ALDH5A1, TAF4, ERN2, CUL1, C1orf35, PLA2G2D, CYP1A2, BECN1, TOMM40, ZNF384, ZNF215, HSF1,
MORC2, CHRNA2, PRPF8, SHFL, CPSF7, CCT3, NHERF4, SCD5, CCR2, WDR73, TDRD12, PGAP4, AVPR1B, VAV1, ZNF337, HUWE1, CILP, NOX4, EREG, CRYGB, PZP, AAAS, DZANK1, SLC67A1-AS, GABBR1,
PLCG2, RFNG, PRTN3, CLXN, CCT8, ANKRD36, PMPCA, TAAR2, PTPN1, E2F4, UBQLN4, CD37, UBE2O, TNF, SMARCB1, GRM2, TREML2, CD27, GPR75, B4GALT5, MYB, CPSF1, CYP2J2, RNF115, SIRT6,
ACIN1, ZMPSTE24, NFRKB, BHMT, CYBC1, CD19, LY6G5C, RANBP3, RPAP1, APOL6, WASHC5, ZNF16, GOLGA8A, PVT1, TESK1, HCFC1, SLC22A14, ESPL1, PGM1, GPSM3, CLEC4M, NUP133, IFI16, KIAA0319, SULF1,
CYP4F3, MYBPC3, FBXO41, MYDGF, COL10A1, CNP, ALDH1L1, CARD8, OR5I1, MKI67, PAXBP1, CD84, APOBEC3C, API5, FANCC, CTDP1, RAPGEF3, KCNC1, CTLA4, TRIM66, SPOCK1, SUPT5H, NTSR2, PAX5, PRDM10,
ZNF107, CLASP1, WDR55, PWP2, GUCY1A1, MST1, RIGI, NSMAF, BAHCC1, PBRM1, ADNP, SON, PCLO, ZNF273, ZHX2, PKMYT1, SLC6A12, TERF2, HIGD2A, MOGAT2, GAD2, ZNF611, OR7A5, HPX, SIRPA,
NAT2, KRT83, TRIM14, DCAF10, EIF3H, HMGB1, UBE2Q1, SNAPC4, DNAAF1, SPDEF, ANKRD6, PRKAR2A, HRH3, RBM25, SETDB1, DRD5, ALPK1, SPPL2B, RASL12, SOSTDC1, CELF1, HOXD11, CEP170B, TAAR5, SOS1,
DHX58, RGS13, CNN2, DBF4B, TDRD3, ZBTB44, CACNB4, MYCBP2, CLEC5A, AMOT, AOX1, ODAD2, SIRT7, TTC39A, ZMYND8, CHD1L, USP16, IRAG2, MAPKAPK3, CDT1, GFRA4, TUBB4A, DENND1C, LOXL1, CHST4,
MRPL4, GPNMB, NTSR1, PRY, HAUS2, CARD14, SLC3A1, PRRX1

Decreased expression (192):
HIF1A, XBP1, METRN, OLFML3, CYP51A1, TEAD1, STMN3, H2BC11, DHCR7, GREM2, MAFK, MSMO1, VCL, ASB9, ADD3, HMGCS1, SPCS3, CBLL1, GNG11, PNPLA3, FAM131A, VCX2, SEC22A, KCTD12, PITX2,
DUSP6, PTP4A2, PSEN2, IL6, EIF4A1, PPP1R2, HAS1, NACA2, NES, LAMA1, ETNK2, CHST7, CLEC3B, SENP7, YIPF4, FBXO22, RET, ADAMTS8, RAB5A, CES1P1, GDAP1, CRTAP, TBC1D19, ARHGAP12, PARK7,
BDH2, CA11, NEU2, S100A6, UGDH, FAM149B1, CHFR, LEPR, STK17A, SLC35F5, S1PR2, KLHL7, EMD, TMEM97, TNFAIP3, BLZF1, MAPK8IP1, WDR48, B4GALT4, AGAP1, IL1A, GLRX2, DERL2, BHLHE40, EIF2AK3,
PDZD7, USP32, CTNS, DNASE2, MVD, COG5, DDIT4, LGALS3, MYF6, DNAJC12, MYH2, HERPUD1, MOCOS, ATG101, NGFR, CHKA, RNF170, RASAL2, SLC33A1, PAQR3, KLC1, TFG, MAP1B, TM4SF1, P2RX4,
SGCG, CIRBP, IL17RC, FZD7, EGF, CDKN2B, PHYH, CCDC181, G6PD, TGFBR1, ETS1, THAP9-AS1, ARPC3, SCG5, PIK3C2A, DNAJC28, SGCA, KDM4D, UBR7, HMGCR, SCARB2, IL17B, GNA11, KDR, SEC61A1,
TMED2, ATRAID, TRDMT1, CTNNA2, PCYT1B, FDFT1, OPN3, IL11, KLHL12, POP5, THAP9, CDH15, MARK1, OXSR1, CYTH3, HTR7, FDPS, VIM, IFRD1, PDIA3, GGPS1, LAMB1, BMP5, TOM1L1, TXK,
TNNT2, PPP1R37, HMGCL, TMED7, WIF1, GLB1, SOAT1, SCPEP1, SEPTIN9, KDELR3, NCKAP1, TRAPPC4, IDI1, NPR3, RND3, LAPTM4A, YKT6, ATXN2L, OTUD7B, SCRN3, ATG3, AACS, LSS, ONECUT2, EBF2,
ATP6V0A2, PRKN, BEX3, ARMCX3, KRT33A, CLPS, SH3YL1, TMEM41B, SEC31A, PIGK, TMA16, CDKN1C, MBIP, MINDY3, RNF5, KCNK3, SNAPC1
